Indacaterol (maleate)_NCI-H2347
Homo sapiens, Harmonizome dataset Tahoe Therapeutics Tahoe 100M Perturbation Atlas

Indacaterol (maleate) perturbation in NCI-H2347 cell line (Tahoe Therapeutics)

Set type: drug perturbation
Association: gene-drug perturbation associations by differential expression of gene following drug perturbation
Measurement: gene expression by RNA-seq

Increased expression (100):
NAMPT, FAM13A, ERO1A, RNF145, HSP90AB1, CCNL1, TFG, DSCAM, ELF3, FXR1, PTMA, TSC22D2, KMT2E, NDRG1, MARCHF6, SLC38A1, NPM1, MAP4K5, DYRK1A, HNRNPDL, RBM39, RHEB, TOP2A, DHX15, MATR3,
MSMO1, CTNNB1, CLINT1, CD46, QKI, HSP90B1, RBPJ, RBM25, YBX3, PTP4A2, KDM6A, SREK1, ZNF292, GARS1, GPBP1, USP3, MIER1, PAPOLA, RYBP, COPA, PPP2R2A, SCD, ADAM9, SSBP2, EPS8,
BHLHE40, HMGB2, DHX9, WTAP, ACSL3, ZNF148, MAL2, FIP1L1, HIF1A, TMEM131L, B2M, PRRC1, PELI1, RLF, CNOT6L, ATP1B1, CHD1, LRRC1, HSPA9, RAD23B, ECT2, MSN, LRRFIP2, RYK, PUM1,
CAPZA2, PARD3, SEC23A, TAF1D, TNIP1, NFKBIZ, KHDC4, RNASE3, TRA2A, GPRC5A, SUCO, HNRNPH1, RSRC2, BCLAF1, ARRDC3, TPM3, ANLN, KDM1A, SUPT5H, HELZ, G2E3, TRA2B, ATP2B1, YTHDC1, ANXA5

Decreased expression (100):
ITGA2, ACTG1, GAPDH, SAMD4A, LPP, POTEF, EXT1, PARP14, EFNA5, KRT7, ZSWIM6, TMSB10, CCND1, LAMB3, HSP90AA1, TPT1, IFI27, GRB10, IFI16, LAMC2, DTNA, MBOAT2, NAV2, VCL, CSTB,
LIMCH1, FBXO32, ALCAM, INPP4B, AHNAK, TRIO, LDHA, IFI6, FTL, ARHGAP5, MYO1E, FNIP1, STAT1, ARHGEF3, RNF213, RAB11FIP1, GNAS, SQSTM1, ANXA2, TEAD1, RAI14, SMAD3, S100A10, PLSCR1, GOLGB1,
BLZF1, RALGPS2, AHNAK2, MICAL3, RPL35A, ARHGAP20, DDX60, MX1, UBE2H, MAP1B, SEC31A, PDLIM5, SP100, EIF1, NIPBL, MX2, RPL23, PLEC, SVIL, SH3KBP1, RPL30, RIGI, RCOR1, KRT19, EIF2AK2,
PATJ, HMGA1, TPM4, ETV6, DCBLD2, ZFP36L1, F3, ZBTB20, RAB7A, ATXN1, ERBIN, HLA-A, MAP3K13, TIMP2, RACK1, ABL2, SMURF1, INTS6, FBXL2, IGFBP3, HLA-B, ZNF217, MAML2, BASP1, NF1
